Organism: Homo sapiens
Source: Enrichr library LINCS L1000 Chem Pert
Set type: genes differentially expressed after treatment with a drug or compound
Resource: https://clue.io/

Up-regulated or higher (99):
SERPINB2 BNIP3L HDAC6 MTA1 GPNMB NOP53 NR1D2 FOXO4 ATP9A LETMD1 THBS2 GAS6 LTA4H CTDSP2 CAMK2N1 SPATA20 TCFL5 IGF1R SOX4 ERBB3 SYF2 LDOC1 EIF4B PAN2 SPSB3
NPIPA1 MTUS1 ALCAM QARS PNRC1 SNHG32 ZNF91 MYC TNFSF10 TPP1 NBR1 WDR45 PXDN SCG5 ZHX2 ERBB2 FOXN3 CLEC2B EVL PDLIM1 RPL22 NRCAM TOX EIF3F CALCOCO1
ARHGAP32 IFRD2 MXI1 PLK2 GOLGA8A RNASET2 FBN2 CDK5RAP3 GRN MT1F N4BP2L1 NSA2 PIK3IP1 MTMR11 RPL15 KLHL24 N4BP2L2 AZGP1 TRIM44 BMP2 ACKR3 IRS2 ANK3 ANKRA2 HBP1
CCNG2 BAZ2B ST6GALNAC2 SORL1 TPBG PILRB NRIP1 BTG2 FEZ1 NDRG1 LGALS8 INPP4B LXN KDM3A IMPDH2 RALGDS PGLS NEAT1 SMAD3 RIN2 PSD3 RPS14P3 VCAN GOLGA8B

Down-regulated or lower (70):
ACOT7, AQP3, ARG2, C1orf116, CCNA2, CCND3, CCNE2, CD320, CD58, CDC25A, CDC6, CEACAM1, CENPN, COCH, CXCL2, DEGS1, DHCR7, DTL, E2F2, EBP, ELOVL1, ENO1, FADS1, FEN1, FGFR2,
FKBP14, GHR, GINS1, GINS2, HOXC6, HSPA8, HSPB8, IER3, ISG15, JAG1, JPT1, KRT13, LRRC59, MAGEA3, MAGEA6, MALL, MAP2K3, MCM10, MCM5, MCM6, MYBL2, NFATC3, ODC1, P4HB, PCNA,
PGC, PHGDH, PHLDA1, PHLDA2, PNP, POLR3K, PPIF, PTGES, PYCR1, RDH11, RFC2, RRM2, SERPINE1, SKP2, SQLE, TCN1, TFRC, TNS1, TUBB6, UBE2S

Set: LJP006 MCF7 24H-WYE-125132-0.12
